Gene set: Down-regulated Genes In Cerebellum Of 10 Mon HD Q175 Mice Vs Q20 GSE73468
Species: Mus musculus
Database: Enrichr library HDSigDB Mouse 2021
Study: GSE73468
Set type: gene signatures collected for Huntington's disease research
Resource: https://www.hdinhd.org/

Genes (1663):
A1cf, A2m, A4galt, Abat, Abca2, Abcc12, Abcc4, Abcc8, Abcg4, Abhd14a, Abhd14b, Abhd15, Abhd3, Abhd6, Abr, Acacb, Acan, Acly, Aco2, Acot11, Acot13, Acox1, Acrbp, Acsl3, Acsl6,
Acss1, Acss2, Acta2, Actn3, Actr1a, Adam23, Adam8, Adamts10, Adamts2, Adamts20, Adamts3, Adamts4, Adamtsl4, Adat1, Adcy1, Adcy2, Adcy4, Adcy9, Adgb, Adgra2, Adgre5, Adgrf2, Adgrf4, Adgrf5, Adgrl2,
Adgrl4, Adgrv1, Adhfe1, Adm2, Aebp1, Aen, Afap1l1, Afmid, Agbl2, Agbl4, Agt, Ahcyl1, Ahcyl2, Aifm3, Airn, Ajap1, Ajm1, Ak3, Ak5, Ak7, Akap8l, Akna, Alad, Aldh1a7, Aldh1l1,
Aldh1l2, Aldh3a2, Aldh5a1, Aldh6a1, Aldoc, Alkbh6, Alpk1, Alpk2, Alpl, Als2, Als2cl, Amigo1, Amigo2, Amigo3, Amot, Amotl1, Ampd2, Amz1, Angptl2, Ank1, Ankrd13b, Ankrd33b, Ankrd34c, Ankrd45, Ankrd55,
Ano4, Antxr1, Anxa11, Anxa6, Anxa8, Ap1g2, Ap4b1, Ap5z1, Apeh, Apln, Apobec2, Appl2, Aqp4, Aqp6, Arhgap20, Arhgap24, Arhgap26, Arhgap31, Arhgap32, Arhgap4, Arhgap42, Arhgap5, Arhgef10, Arhgef2, Arhgef26,
Arhgef33, Arhgef37, Arhgef39, Arl3, Armh4, Arrb1, Arsa, Arsg, Art3, Asah2, Asap1, Asb2, Asns, Aspa, Asrgl1, Atf7, Atic, Atl2, Atp1a2, Atp1b1, Atp1b2, Atp1b3, Atp2a2, Atp2a3, Atp2b2,
Atp2b4, Atpsckmt, Atrnl1, Avil, Bag3, Baiap2, Baiap2l1, Bbox1, Bcam, Bcat1, Bcat2, Bcl11a, Bcl7b, Bcs1l, Bgn, Bhlhe40, Bicc1, Bmf, Bmp1, Bmp6, Bnc2, Bnipl, Bsg, Btbd3, Btg1,
Cables1, Cabp1, Cabp2, Cabp7, Cachd1, Cacna1s, Cacna2d2, Cacna2d3, Cacnb2, Cacng2, Cad, Calb1, Calr, Camk1d, Camk1g, Camk2a, Camkk1, Camkk2, Capns1, Card10, Carns1, Casq2, Cast, Cat, Catip,
Catsper2, Cbln1, Cbln3, Cbs, Ccdc120, Ccdc146, Ccdc148, Ccdc159, Ccdc163, Ccdc169, Ccdc170, Ccdc187, Ccdc191, Ccdc28b, Ccdc3, Ccdc63, Ccdc69, Cck, Cckbr, Ccng1, Ccsap, Cd300a, Cd300lf, Cd38, Cd55,
Cd81, Cdc42ep2, Cdc42se1, Cdh12, Cdh23, Cdh5, Cdh6, Cdhr3, Cdhr4, Cdk14, Cdk16, Cdk18, Cds1, Cep104, Cep290, Cep72, Cep76, Cep95, Cercam, Cerk, Cfap100, Cfap206, Cfap263, Cfap44, Cfap46,
Cfap52, Cfap54, Cfap61, Cfap65, Cfap74, Cfp, Cgnl1, Chad, Chid1, Chn1, Chn2, Chrm1, Chrna3, Chrna4, Chrnb2, Chrnb4, Chst11, Chst8, Ciao3, Cimap1b, Ciz1, Clcn1, Clcn2, Cldn10, Cldn11,
Clec16a, Clec2l, Clip4, Clmn, Cln5, Clstn2, Clstn3, Clu, Cluh, Cmklr1, Cmtm5, Cmya5, Cnksr2, Cnnm4, Cnpy1, Cnr1, Cntf, Cntfr, Cntn2, Cntn3, Cntnap1, Coasy, Cog4, Col18a1, Col1a2,
Col20a1, Col23a1, Col24a1, Col26a1, Col27a1, Col4a2, Col4a5, Col5a1, Col6a3, Col7a1, Colec12, Colq, Copg1, Coq8a, Coq8b, Corin, Coro6, Cpap, Cpeb1, Cplx3, Cpm, Cpne5, Cpne6, Cpne9, Cpt1b,
Cpxm2, Cr2, Crabp2, Cracd, Cracdl, Creb3l2, Creg1, Crhr1, Cripto, Crispld2, Crocc, Crtac1, Cryab, Csad, Csgalnact1, Csrp1, Cth, Ctsa, Ctsw, Cyb561, Cyb5r1, Cyp11a1, Cyp27a1, Cyp2s1, Cyp46a1,
Cys1, Cyth3, Cytl1, Daam2, Dact1, Dact2, Dagla, Dalrd3, Dao, Dbndd2, Dbp, Dbx2, Dcdc2b, Dclk3, Dcph1, Ddi2, Ddit3, Def8, Degs1l, Dennd10, Dennd4b, Derl1, Des, Desi1, Dgcr2,
Dgkh, Dgkz, Dglucy, Dhcr24, Dhdds, Dhps, Dhrs11, Dhrs7b, Dipk1c, Diras2, Dlec1, Dlk1, Dmac2, Dmp1, Dna2, Dnah1, Dnah10, Dnah11, Dnah2, Dnah3, Dnah6, Dnai1, Dnai2, Dnai3, Dnai4,
Dnajb2, Dnajc16, Dnajc28, Dnali1, Dnase1l2, Dner, Dnhd1, Dnm1, Doc2b, Dock5, Dock6, Dok3, Dpp7, Dpy19l1, Drc12, Drc3, Drd2, Drd5, Dscam, Dtnb, Dusp10, Dusp19, Dusp5, Dym, E2f1,
E2f7, Ebp, Echdc1, Ecm1, Ecm2, Eda, Edem2, Edil3, Ednrb, Eef1akmt1, Efcab14, Efcc1, Efemp1, Efemp2, Efhd1, Efnb3, Egln3, Ehbp1l1, Ehd2, Elf3, Elfn2, Elk1, Eln, Elovl1, Elovl7,
Emp2, Enc1, Eno2, Eno3, Enpp4, Entpd2, Entpd3, Entpd4, Epb41l1, Epha10, Epha2, Epha4, Ephb3, Ephb4, Ephx1, Ephx2, Epn3, Eps8l2, Erbb3, Erbin, Ermn, Espl1, Esrrb, Esrrg, Esyt1,
Etnppl, Evpl, Extl1, Eya2, Fa2h, Faap20, Fabp5, Fads1, Fads2, Fads6, Fam107b, Fam117a, Fam131b, Fam135b, Fam174b, Fam174c, Fam20a, Fam20c, Fam43b, Fam53b, Fam89a, Far2, Farp1, Farp2, Fat2,
Fbf1, Fbln1, Fbln5, Fbln7, Fbn1, Fbxo2, Fbxo40, Fbxw5, Fdxr, Fer1l5, Fgd3, Fgd5, Fgf1, Fgf11, Fgf18, Fgfr2, Fgfr3, Fggy, Fhl2, Flrt1, Flt3, Fn1, Fn3k, Fnbp1, Foxj1,
Foxn3, Foxred2, Fpgt, Fras1, Frmd5, Frmpd3, Frmpd4, Fstl1, Fstl4, Fth1, Fuca1, Fxyd1, Fxyd3, Fyco1, Fzd10, Fzd7, Gabbr1, Gabbr2, Gabpb2, Gabrb1, Gabrd, Gabrr2, Gad1, Gal3st1, Galnt14,
Galnt15, Galnt16, Galr1, Gamt, Ganab, Ganc, Garnl3, Gas2l2, Gas7, Gatm, Gbf1, Gbx1, Gcdh, Gchfr, Gcnt1, Gdf10, Gdf11, Gdpd2, Gdpd4, Gfm2, Gfod1, Gfpt2, Gfra2, Gfy, Ggact,
Ggct, Ggt5, Gipc2, Gja1, Gjb1, Gjb2, Gjc3, Gli1, Gli2, Gli3, Glmp, Glra1, Gls2, Gltp, Glul, Gmppa, Gnal, Gnao1, Gng13, Gnmt, Gpam, Gpank1, Gpc6, Gpcpd1, Gpld1,
Gpr180, Gpr26, Gpr37, Gpr63, Gprc5b, Gprc5c, Gpt, Gpx3, Gramd1b, Gramd1c, Grb14, Grb7, Gria3, Grid2, Grid2ip, Grik1, Grik3, Grik4, Grin2b, Grip1, Grip2, Grk3, Grk5, Grm2, Grm3,
Grm4, Grm7, Gskip, Gsn, Gss, Gstm2, Gstm7, Guca1b, H6pd, Habp4, Hacl1, Hap1, Hapln2, Hapln4, Hbegf, Hcn2, Hcn4, Hdac10, Hdc, Hdlbp, Heatr5a, Heg1, Hemk1, Hepacam, Heph,
Hes6, Hey2, Hhatl, Hipk4, Hlf, Hmgcs1, Hmgcs2, Hnrnpm, Homer3, Hpcal1, Hpn, Hr, Hrh3, Hs3st2, Hs3st4, Hsd11b1, Hsd3b7, Hspa12a, Htr1b, Htr5a, Htr7, Htra1, Htra3, Htt, Hunk,
Hyal1, Ice1, Icmt, Id2, Id3, Id4, Idh2, Idi1-ps1, Idua, Ift122, Ift140, Ift80, Igdcc4, Igf2, Igfbp3, Igfbp5, Ighm, Igsf1, Ikbke, Il1rap, Il20rb, Il33, Il6st, Ildr2, Ina,
Inf2, Inhbb, Inpp5a, Inpp5e, Inpp5j, Inppl1, Insyn2a, Ints7, Ipo5, Iqcc, Iqsec3, Iqub, Irag1, Islr, Itga10, Itga7, Itgb4, Itgb5, Itgb7, Itih2, Itih3, Itih5, Itpka, Itpkb, Itpr1,
Ivd, Jade2, Jaml, Jcad, Jhy, Josd2, Jph2, Jph4, Kalrn, Kank4, Kash5, Kcna2, Kcna6, Kcnab2, Kcnb1, Kcnc1, Kcnc2, Kcnc3, Kcnc4, Kcng1, Kcng4, Kcnh7, Kcnip1, Kcnip2, Kcnip4,
Kcnj10, Kcnj11, Kcnj9, Kcnk10, Kcnk13, Kcnma1, Kcnmb2, Kcnn2, Kcnq2, Kcnq5, Kcns2, Kcns3, Kcnv2, Kctd12, Kctd13, Kdm2b, Khnyn, Kif13b, Kif17, Kif1c, Kif21b, Kif3c, Kif6, Kif9, Kit,
Klc2, Klhdc7a, Klhl34, Klk6, Kmt5a, Kmt5c, Knop1, Knstrn, Kri1, Ktn1, Lama1, Lama3, Lama5, Lamb2, Lamc3, Lamp1, Lamp5, Lancl1, Laptm4b, Larp1, Lcat, Ldb3, Ldhb, Ldhd, Ldlrap1,
Lgi2, Lgi4, Lhpp, Lhx9, Lifr, Lingo4, Litaf, Lix1, Lmln, Lmo4, Lmx1a, Lonrf3, Lpar1, Lpgat1, Lrig1, Lrp4, Lrp5, Lrrc23, Lrrc56, Lrrc75b, Lrrc8a, Lrrfip1, Ltbp2, Ltbp3, Lurap1,
Luzp1, Ly6g6d, Ly6g6e, Mag, Magt1, Mal, Mamstr, Man2a2, Manba, Maneal, Map1a, Map3k12, Map3k20, Map4, Map7, Map7d2, Mapk12, Mapkapk3, Mars1, Marveld2, Mast3, Mast4, Mavs, Mbd6, Mbp,
Mcam, Mcf2, Mchr1, Mcm2, Mdfi, Mdk, Me2, Megf10, Megf11, Meig1, Meis2, Meltf, Mettl17, Mfap2, Mfge8, Mfsd2b, Mgat4b, Mgat5, Mia, Micall1, Mif4gd, Mims2, Mipep, Mir100hg, Mkrn3,
Mlec, Mlst8, Mmd2, Mme, Mmel1, Mmp15, Mmp17, Mmp28, Mn1, Mobp, Mog, Mon1b, Morn1, Moxd1, Mpp4, Mprip, Mpzl2, Mpzl3, Mrc2, Mrgprf, Mrm1, Mro, Mroh1, Mroh7, Mrpl17,
Mrps6, Mrrf, Msantd1, Msh5, Mslnl, Msmo1, Mt3, Mtcl1, Mthfd2, Mtss1, Mttp, Mtus2, Muc3a, Mus81, Mustn1, Mvp, Mxra7, Mybpc1, Mybpc3, Mycbpap, Myh11, Myl9, Mylk, Myo10, Myo18a,
Myo1a, Myo1b, Myo1d, Myo5b, Myo5c, Myoc, Myof, Myorg, Myrf, Myrip, Naaa, Nab2, Nacc2, Napa, Nat8l, Nbas, Nbeal2, Nbl1, Ncs1, Ndnf, Ndor1, Ndrg1, Ndrg2, Neat1, Neb,
Nebl, Necab2, Nefh, Nefm, Nek2, Nek5, Nell1, Nemp1, Neu2, Nfasc, Nfe2l1, Nfic, Nfkbie, Ngef, Ngfr, Niban1, Niban2, Niban3, Nid1, Ninl, Nipal4, Nkain1, Nkain4, Nlrc3, Nlrp10,
Nmral1, Nnat, Nomo1, Nos1, Npr1, Nptx2, Npy1r, Nr1d1, Nr1h3, Nrep, Nrg1, Nrsn2, Nsdhl, Nsg1, Nsun2, Nt5dc3, Nt5m, Ntng1, Ntrk2, Ntsr2, Nubp2, Nudt18, Nudt8, Nupr1, Nwd1,
Nwd2, Nxph3, Nynrin, Nyx, Oaf, Oard1, Obscn, Ociad2, Odad4, Odc1, Odf2, Ogdh, Ogdhl, Ogn, Olfml1, Olfml2a, Opcml, Optc, Orai3, Osbpl5, Oscp1, Ostf1, Ostn, Ovgp1, P2rx5,
P2rx6, P3h3, P4hb, Pacs2, Pacsin2, Pacsin3, Padi2, Pamr1, Pan2, Pappa, Papss2, Paqr6, Paqr7, Pard3b, Parp3, Parvb, Patj, Pbx2, Pbxip1, Pcolce, Pcp4, Pcp4l1, Pcsk6, Pcyt2, Pdcd7,
Pde2a, Pde5a, Pde7b, Pde8a, Pdgfb, Pdia4, Pdk2, Pdlim2, Pdrg1, Peak1, Pecam1, Pemt, Per3, Perm1, Pex5l, Pfkm, Pgf, Phactr2, Phgdh, Phkg1, Phtf1, Phyhd1, Phyhip, Pidd1, Piezo1,
Piga, Pigq, Pigs, Pigt, Pik3c2b, Pip4k2a, Pitpnc1, Pitpnm2, Pitpnm3, Pitrm1, Piwil2, Pkd2l1, Pkp4, Pla2g3, Pla2g4c, Pla2g7, Plagl1, Plbd2, Plcb3, Plch1, Plcl1, Pld1, Plekha7, Plekhb1, Plekhd1,
Plekhf1, Plekhg4, Plekhh1, Plekho2, Plin3, Plk5, Pllp, Pln, Plod1, Plp1, Plppr5, Pls1, Pltp, Plvap, Plxdc1, Plxna3, Plxna4, Plxnb1, Pm20d1, Pmp22, Pnkd, Pnpla7, Pnpo, Podnl1, Podxl,
Polb, Porcn, Pou3f2, Ppfibp2, Ppip5k1, Ppm1f, Ppp1r16b, Ppp1r17, Ppp1r1a, Ppp1r1b, Ppp1r3c, Ppp1r7, Ppp2r5d, Ppp4r4, Ppt2, Prdm9, Prdx6, Prelid3a, Prelp, Prickle1, Prickle2, Prkaca, Prkca, Prkcd, Prkcg,
Prkg1, Prmt8, Proca1, Prodh, Prpf31, Prps2, Prr14l, Prr15l, Prr18, Prr5l, Prrt1, Prss53, Prxl2a, Psap, Psd, Psd2, Pstpip2, Ptgds, Ptgfr, Ptgs1, Pthlh, Ptk2b, Ptpn13, Ptpn22, Ptpn5,
Ptprb, Ptprh, Ptprk, Ptprm, Ptprt, Ptpru, Pus1, Pvalb, Pvt1, Pycr1, Pygb, Pygm, Pygo1, Pyroxd2, Qdpr, Rab11fip1, Rab11fip4, Rab11fip5, Rab37, Rab3d, Rabl6, Rad1, Raly, Rap1gap2, Rapgef3,
Rapgef5, Rarres2, Rasal1, Rasd2, Rasgrp2, Rasl11b, Rassf2, Raver2, Rbp1, Rbpms2, Rcan2, Rcor2, Rdh5, Rec8, Reep2, Reep4, Reep6, Reps1, Ret, Retsat, Rflnb, Rfng, Rfx4, Rgl1, Rgl3,
Rgs10, Rgs16, Rgs6, Rgs8, Rhbdd2, Rhbdl3, Rho, Rhobtb2, Rhog, Rhou, Ric3, Rida, Rimbp2, Rimklb, Rims4, Ripk4, Ripor2, Rmi2, Rmnd1, Rnaseh2a, Rnf123, Rnf157, Rnf19b, Rnf207, Rnh1,
Ror1, Rorc, Rph3a, Rpn2, Rpp25, Rps6ka2, Rras, Rreb1, Rsph1, Rsph10b, Rsph4a, Rsph9, Rtkn, Rtn4, Rusf1, Ryr1, S100b, S1pr1, Samd1, Samd12, Sarm1, Saxo2, Sbk1, Sbk3, Scara5,
Scg2, Scn2b, Scn4b, Scnm1, Scnn1g, Sdc1, Sdc4, Sdf2l1, Sdf4, Sdk2, Sebox, Sec14l2, Sec14l4, Sec14l5, Selenbp1, Selenon, Selenop, Selenos, Sema3c, Sema3f, Sema4a, Sema7a, Senp2, Senp3, Septin11,
Septin3, Septin4, Septin5, Serpina9, Serpind1, Serpinf1, Serpinh1, Sesn2, Sez6l, Sez6l2, Sfswap, Sfxn4, Sfxn5, Sgf29, Sh2d4b, Sh3pxd2a, Sh3pxd2b, Shank2, Shb, Shcbp1l, Shisa4, Shisa6, Shisa7, Shisal1, Shkbp1,
Sidt2, Sipa1l1, Sirpa, Ski, Slc12a2, Slc14a1, Slc16a11, Slc16a9, Slc17a9, Slc1a2, Slc1a5, Slc1a6, Slc20a1, Slc20a2, Slc22a2, Slc22a6, Slc24a2, Slc24a4, Slc25a22, Slc25a25, Slc25a29, Slc25a35, Slc25a37, Slc27a2, Slc29a1,
Slc29a3, Slc30a3, Slc37a2, Slc38a1, Slc38a3, Slc39a11, Slc39a12, Slc39a13, Slc39a2, Slc41a1, Slc41a3, Slc44a1, Slc46a1, Slc48a1, Slc4a1, Slc4a2, Slc4a4, Slc50a1, Slc5a5, Slc5a6, Slc66a1, Slc6a11, Slc6a12, Slc6a13, Slc6a17,
Slc6a19, Slc6a5, Slc6a6, Slc6a9, Slc7a10, Slc7a11, Slc7a14, Slc7a3, Slc9a3, Slc9b2, Slco4a1, Slit2, Smad3, Smad9, Smarcd2, Smarcd3, Smg1, Smim1, Smim5, Smo, Smox, Sned1, Snn, Snrk, Sntb1,
Sntg1, Snx19, Snx33, Soat1, Sod1, Sod3, Sorbs3, Sorcs2, Sorcs3, Sort1, Spaca6, Spacdr, Spag5, Sparc, Sparcl1, Specc1, Sphk1, Spns2, Spock2, Spock3, Spsb2, Sptan1, Sptbn2, Spx, Srcin1,
Srgap1, Srgap2, Srl, Srrm1, Ssc5d, Sst, St3gal1, St3gal3, St3gal4, St3gal5, St6gal1, St6galnac2, St8sia1, St8sia5, Stac, Stac2, Stac3, Stap2, Stat2, Stat6, Stc2, Steap2, Stk17b, Stk35, Stmn1,
Stmn4, Stoml2, Stoml3, Strip2, Stum, Stx1b, Sulf1, Sun2, Susd2, Sv2c, Svep1, Svil, Sycp2, Syndig1, Syne2, Syne3, Syne4, Synm, Synpo, Synpo2, Sypl2, Syt10, Syt12, Syt7, Sytl1,
Tafa1, Tagln, Tango2, Tars2, Tbc1d4, Tbc1d9b, Tbl2, Tcap, Tcirg1, Tcn2, Tec, Tedc2, Tef, Telo2, Tenm3, Tenm4, Tex2, Tex261, Th, Thpo, Thsd4, Thsd7a, Thy1, Tiam1, Timeless,
Timp3, Timp4, Tle2, Tln2, Tm6sf1, Tmbim1, Tmc4, Tmco6, Tmeff1, Tmem106c, Tmem109, Tmem120b, Tmem121b, Tmem125, Tmem129, Tmem132a, Tmem141, Tmem143, Tmem150c, Tmem151b, Tmem178b, Tmem179, Tmem184a, Tmem200b, Tmem205,
Tmem229b, Tmem231, Tmem240, Tmem245, Tmem266, Tmem47, Tmem50b, Tmem52, Tmem62, Tmem63a, Tmem91, Tmem97, Tmie, Tmtc1, Tnfaip2, Tnfaip6, Tnfrsf21, Tnfrsf4, Tnfsf12, Tnfsf13, Tnn, Tnnt1, Tnpo2, Tns1, Tns2,
Tnxb, Tomm34, Tomt, Tor4a, Tpcn1, Tpm2, Tpp1, Tppp, Tppp3, Tpra1, Tprkb, Tprn, Trabd2b, Trap1, Trim2, Trim36, Trim59, Trim62, Trim9, Triobp, Trmu, Trpc3, Tshz2, Tspan11, Tspan14,
Tspan15, Tspan18, Tspan2, Tspan4, Tspan9, Tspyl2, Ttc12, Ttc16, Ttc21a, Ttc34, Ttc8, Ttll11, Ttll3, Ttll4, Ttll5, Ttyh1, Ttyh2, Tuba4a, Tuba8, Tubb3, Tubb4a, Tubb4b, Tubg1, Tufm, Twsg1,
Txndc5, Txnl4a, Tyro3, U2af1l4, Ubap1l, Ubc, Ubxn10, Ucma, Ulk4, Unc13d, Unc5b, Unc5d, Ush1g, Usp28, Usp54, Vamp1, Vangl1, Vav2, Vcl, Vgll4, Vipr2, Vsnl1, Vstm2a, Vstm5, Vtn,
Vwa1, Vwa3a, Vwa5b1, Vwa7, Vwc2, Vwc2l, Wbp1, Wdr31, Wfs1, Whrn, Wif1, Wipf3, Wnk1, Wnt2b, Wnt3, Wnt7a, Wscd2, Wwc1, Wwox, Xk, Xxylt1, Ybx2, Ywhah, Zbtb18, Zbtb40,
Zbtb7c, Zbtb8os, Zcwpw1, Zdhhc14, Zdhhc24, Zfhx3, Zfyve19, Zic4, Zkscan8, Zmat4, Zmym6, Zmynd10, Zmynd8
